Gene list: Prediction Microrna Integrative Modeling GSE124530 5
Species: Homo sapiens
Database: Enrichr library RNAseq Automatic GEO Signatures Human
Study: GSE124530
Set type: genes differentially expressed between conditions of a GEO RNA-seq study

Up-regulated or higher (250):
TADA3, RINL, BACC1, FDPSP7, ZNF367, LETM1, STAG3L1, RP11-176H8.1, CYB5D1, RPS24, AC012314.2, MCM6, SDHD, CTA-351J1.1, ZNF852, DICER1, POLR1D, CICP16, APEX1, AC012314.1, TMT1A, IFT81, SKAP2, MYORG, PARP6,
ENGASE, BTBD8, GSTT2B, LRRC20, RPL23AP82, FAM227A, AGGF1, THTPA, HSPA4L, BZW2, CH17-478G19.2, LINC01347, HSPA1A, SLC9A6, IMP4, MANEAL, RPL7L1P2, SAMD12, PPP1R16A, HPDL, TDRKH, AC114755.7, TMEM60, MRPL35, FBXL20,
FRAT2, CDK20, DIS3L, BEND3, PRR15L, LYN, RP11-552F3.12, DHX8, AC243687.1, CD164, SCAF1, AC027682.1, SUOX, ZNF808, ZCCHC17, RNF141, RP11-466H18.1, TMED7, PASK, TMEM255A, WDHD1, SAP30, ZNF181, ADAM6, AK1,
AKIRIN1, RAD51AP1, KLHL12, LZTFL1, EAF2, TSPYL1, CLDN23, CTR9, AC130360.7, ADCK1, AC012314.3, HSPA1B, RBM42, HMGB3, SAXO2, E2F2, CENPH, CTD-2265D6.2, BRI3BP, ZNF174, HTATSF1, ENO1P4, ATP6V1E2, SPDYE10, SLC17A5,
SCD5, DEPTOR, ZNF671, DDX12P, POLD3, RIBC2, RBIS, PSMC6, GALNT4, INPP5J, EFCAB7, NFIX, CKS2, SEPTIN8, CNKSR1, PRH2, TCEA1P2, FAF1, NDUFA5, MFAP1, C4B, DCAF4, TPRG1L, EIF4EBP2, RNF20,
CRYZ, RP11-505K9.4, TIMMDC1, AP000275.65, RGS3, GON7, FAM111B, NIPAL3, DCAF6, CDK8, DHRS1, GSK3A, AC012314.4, E2F8, LLGL2, RP11-665C16.9, ZNG1C, MANEA, REXO1L8P, FYCO1, FAM174A, DAG1, AKAP1, POP7, ZWINT,
AGAP10P, CRP, GOLGA2P5, NR4A2, SDF2L1, RWDD4P2, MND1, GS1-114I9.3, TRIP11, ZRSR2P1, SCAMP5, SSX2B, LACTB2, ZHX1-C8orf76, SLC25A19, MORN2, OTX1, RMI2, SLC60A2, SPATA31C2, GLCE, FBXO43, ADAM10, MSL3B, TBC1D3D,
TIMM17A, GEMIN4, ZAP70, SUSD4, RALGAPA2, AC012314.5, AC002398.9, WDR19, IFT54, DRC4, ZCCHC9, SSX3, PRAMEF14, MYO5C, AMD1, PDE7B, ESCO2, SIMC1, ST7, DNTTIP2, BTN3A1, STRCP1, RP11-122G18.7, BKGD, EDIL3,
AC012314.6, F13A1, DEPDC5, ABCC5, ST13, TUBA1B, MICB, RABL2A, SERF1A, SVIP, MAP2K6, CBY1, MRPL36, CHST1, TNRC6B, BTG2, CD46, ADGRF5P2, MKRN1, RP11-949J7.8, FBXW11, CPEB3, CALCOCO1, COL14A1, SLC25A14,
OGG1, MFN1, GPAM, HSPA8P5, KIF3B, ATL3, JPH1, LYRM7, PPP4R3C, UQCRH, ABHD2, UBXN11, RP4-777O23.3, B9D1, SP110, ZNF468, TRIAP1, SPAG16, ELOVL7, IQCE, ZBTB18, ANKHD1, ZNF106, MTIF2, MARCHF9

Down-regulated or lower (250):
ABLIM3, AC010468.1, AC013264.1, ACKR3, ADAM12, ADAM19, ADAMTS15, AMIGO2, AMOTL2, ANKRD28, ANPEP, AQP1, ARHGAP19, AXL, BMERB1, BNC2, CAV1, CBL, CCDC50, CCN1, CCN2, CCN5, CDC42EP2, CDC42EP3, CDK17,
CDKN2B, CHSY1, CLDND1, CLIC4, CMTM3, CNOT6, COL4A1, CORO1C, CPNE2, CRIM1, CRKL, CRLF1, CRTC1, CSF1, CSRNP1, CYTH1, DDAH1, DDI2, DENND5A, DENND5B, DNAJB9, DNAJC3, DNMBP, DPY19L1, DUSP7,
ECE1, ELK3, ELL2, EMP1, ENC1, EPDR1, EPHA2, EPHA5, EPHB2, EPS8, ERRFI1, ETS1, FADS1, FAM114A2, FBXO32, FERMT2, FGF2, FHL2, FHL3, FLNA, FOXC2, FOXF2, FOXL1, FOXN2, FRMD6,
FSTL1, FSTL3, FZD2, GALNT1, GATA6, GDF15, GEM, GFPT1, GLIPR2, GLS, GNAI3, GNPDA1, GPSM1, GRB10, HAS2, HEG1, HINT3, HS6ST2, HSPA13, HTR1D, ID3, IDS, IFI44L, IFIT2, IFRD1,
IGF2BP3, IGFBP4, IGSF3, IL11, IL6ST, IRS1, ITGA3, ITGA5, ITGB3, ITPRIP, JAG1, KANK2, KCNJ12, KCTD12, KCTD5, KLF10, KLF7, KRT80, LAMA4, LAMB1, LAMC1, LBH, LBR, LGR5, LIF,
LOX, LRRC8A, LTBP2, MAP1LC3B, MAP3K2, MAP4K5, MAPRE1, MBOAT2, MEX3C, MEX3D, MICALL1, MIDN, MLLT11, MMP2, MPRIP, MTFR1, MTSS2, MYOCD, MYPN, NCEH1, NEK7, NOG, NPNT, NR1D1, NRP1,
NT5E, NTN4, NUAK1, OLFML2A, OSGIN1, OSMR, PDGFA, PDGFRB, PDLIM7, PHACTR2, PHLDA1, PHLDB1, PIP4K2A, PITPNM3, PLAU, PLCXD2, PLEKHA3, PLOD2, PLS3, POLR1F, PPM1F, PRAG1, PRKAA2, PRKACB, PRR5L,
PTHLH, PTPRJ, RAB31, RAP2B, RAPGEF2, RBFOX2, RIC1, RIPK4, RND3, ROR1, RP11-62J1.3, RRAS2, RUNX2, RUSC2, SC5D, SCD, SDC4, SEMA3F, SERINC1, SERPINE1, SERPINE2, SH3GL1, SHISAL1, SIAE, SLC26A2,
SLC30A7, SLC35D1, SLC38A2, SLC39A13, SLC39A14, SLC4A7, SLCO2A1, SLFN5, SMAD6, SMAD7, SNAI2, STK17A, STRADB, SUN2, SUSD5, SYDE1, SYNPO, TAF9B, TEAD1, TES, TGFB1I1, TGFB2, TGFBI, TGFBR3, THBS1,
THY1, TMBIM1, TMEM33, TMEM43, TMTC1, TNFRSF12A, TNXB, TOR4A, TPM1, TPST1, TRIM2, UBASH3B, UGCG, VASN, VMP1, WNT5A, WWC3, YAP1, ZDBF2, ZDHHC18, ZFP36L1, ZFTA, ZMAT3, ZNF787, ZYX
